Signature: JQ1-S
Species: Homo sapiens
Database: PTMsigDB
Category: sites that change under a drug in P100 assays

Proteins with sites that go up (55):
- ASAP3 (ArfGAP with SH3 domain, ankyrin repeat and PH domain 3): S286 up
- ASF1B (anti-silencing function 1B histone chaperone): S198 up
- BAG3 (BAG cochaperone 3): S173 up
- BAIAP2L1 (BAR/IMD domain containing adaptor protein 2 like 1): S331 up
- BCLAF1 (BCL2 associated transcription factor 1): S268 up
- CARHSP1 (calcium regulated heat stable protein 1): S30 up
- CASC3 (CASC3 exon junction complex subunit): S148 up
- CLASP2 (cytoplasmic linker associated protein 2): S596 up
- DSN1 (DSN1 component of MIS12 kinetochore complex): S58 up
- EDC4 (enhancer of mRNA decapping 4): S729 up
- EIF3A (eukaryotic translation initiation factor 3 subunit A): S1198 up
- ERBIN (erbb2 interacting protein): S857 up
- ERRFI1 (ERBB receptor feedback inhibitor 1): S251 up
- FAM111A (FAM111 trypsin like peptidase A): S62 up
- GAPVD1 (GTPase activating protein and VPS9 domains 1): S466 up
- GIPC1 (GIPC PDZ domain containing family member 1): S232 up
- GLI2 (GLI family zinc finger 2): S970 up
- GPS1 (G protein pathway suppressor 1): S474 up
- IRF2BP2 (interferon regulatory factor 2 binding protein 2): S240 up
- IWS1 (interacts with SUPT6H, CTD assembly factor 1): S720 up
- KNL1 (kinetochore scaffold 1): S1076 up
- LDB1 (LIM domain binding 1): S302 up
- LRRFIP2 (LRR binding FLII interacting protein 2): S320 up
- MCM2 (minichromosome maintenance complex component 2): S13 up
- MTDH (metadherin): S298 up
- NCOA3 (nuclear receptor coactivator 3): S857 up
- NCOR2 (nuclear receptor corepressor 2): S67 up
- NHSL1 (NHS like 1): S1089 up
- NOL7 (nucleolar protein 7): S133 up
- NOLC1 (nucleolar and coiled-body phosphoprotein 1): S538 up
- NPM1 (nucleophosmin 1): T199 up
- OSBPL3 (oxysterol binding protein like 3): S16 up
- PAK4 (p21 (RAC1) activated kinase 4): S181 up
- PARN (poly(A)-specific ribonuclease): S557 up
- PCM1 (pericentriolar material 1): S93 up
- PHF3 (PHD finger protein 3): S1925 up
- POLDIP3 (DNA polymerase delta interacting protein 3): S127 up
- PPP1CB (protein phosphatase 1 catalytic subunit beta): T316 up
- PPP1R13L (protein phosphatase 1 regulatory subunit 13 like): S158 up
- PPP1R35 (protein phosphatase 1 regulatory subunit 35): S52 up
- PUM1 (pumilio RNA binding family member 1): S209 up
- RBBP5 (RB binding protein 5, histone lysine methyltransferase complex subunit): S497 up
- RBM15B (RNA binding motif protein 15B): S562 up
- RPLP1 (ribosomal protein lateral stalk subunit P1): S104 up
- RRM2 (ribonucleotide reductase regulatory subunit M2): S20 up
- RRP15 (ribosomal RNA processing 15 homolog): T19 up
- SF3B1 (splicing factor 3b subunit 1): T227 up
- SIPA1L1 (signal induced proliferation associated 1 like 1): S1127 up
- SMG7 (SMG7 nonsense mediated mRNA decay factor): S781 up
- SRRM2 (serine/arginine repetitive matrix 2): S1694 up; S2702 up; T2289 up
- TOP2B (DNA topoisomerase II beta): S1581 up
- TP53BP1 (tumor protein p53 binding protein 1): T1672 up
- ZCCHC24 (zinc finger CCHC-type containing 24): S65 up
- ZFP36 (ZFP36 zinc finger CCCH-type): S186 up
- ZNF638 (zinc finger protein 638): S605 up

Proteins with sites that go down (66):
- CNOT12 (CCR4-NOT transcription complex subunit 12): S1385 down
- TNS3 (tensin 3): T632 down
- EIF4ENIF1 (eukaryotic translation initiation factor 4E nuclear import factor 1): S951 down
- MACIR (macrophage immunometabolism regulator): S25 down
- WDR43 (WD repeat domain 43): S77 down
- LIMA1 (LIM domain and actin binding 1): S362 down
- PTDSS1 (phosphatidylserine synthase 1): S442 down
- ARHGEF5 (Rho guanine nucleotide exchange factor 5): S11 down
- DDX46 (DEAD-box helicase 46): S804 down
- AHNAK (AHNAK nucleoprotein): S5731 down
- CSPP1 (centrosome and spindle pole associated protein 1): S459 down
- CDK1 (cyclin dependent kinase 1): Y15 down
- MTCL1 (microtubule crosslinking factor 1): S1541 down
- PHF6 (PHD finger protein 6): S155 down
- CCNT2 (cyclin T2): S480 down
- CBFB (core-binding factor subunit beta): S173 down
- SIN3A (SIN3 transcription regulator family member A): S10 down
- H1-10 (H1.10 linker histone): S31 down
- NFRKB (nuclear factor related to kappaB binding protein): S298 down
- RPS6KA6 (ribosomal protein S6 kinase A6): S232 down
- SETD2 (SET domain containing 2, histone lysine methyltransferase): T2056 down
- PHC3 (polyhomeotic homolog 3): S842 down
- PATL1 (PAT1 homolog 1, processing body mRNA decay factor): S233 down
- EDC3 (enhancer of mRNA decapping 3): S161 down
- WRNIP1 (WRN helicase interacting protein 1): S65 down; S153 down
- MPRIP (myosin phosphatase Rho interacting protein): T542 down
- CTPS1 (CTP synthase 1): S562 down
- TFIP11 (tuftelin interacting protein 11): S59 down
- ASAP1 (ArfGAP with SH3 domain, ankyrin repeat and PH domain 1): S1041 down
- ENAH (ENAH actin regulator): S508 down
- HSP90AB1 (heat shock protein 90 alpha family class B member 1): S255 down
- UBAP2L (ubiquitin associated protein 2 like): S609 down
- CEP170 (centrosomal protein 170): S446 down
- SIK2 (salt inducible kinase 2): S576 down
- MARCKSL1 (MARCKS like 1): S36 down
- RBM26 (RNA binding motif protein 26): S127 down
- USP20 (ubiquitin specific peptidase 20): S413 down
- HNRNPU (heterogeneous nuclear ribonucleoprotein U): S4 down
- SH3RF3 (SH3 domain containing ring finger 3): S381 down
- ARHGEF10 (Rho guanine nucleotide exchange factor 10): S379 down
- CDC42EP4 (CDC42 effector protein 4): S292 down
- ZC3HC1 (zinc finger C3HC-type containing 1): T28 down
- RBM27 (RNA binding motif protein 27): S120 down
- RPS6KA3 (ribosomal protein S6 kinase A3): S227 down
- PRPSAP1 (phosphoribosyl pyrophosphate synthetase associated protein 1): S177 down
- PRKCA (protein kinase C alpha): S226 down
- PLEC (plectin): S720 down; S1732 down
- NUCB1 (nucleobindin 1): S86 down
- PKP3 (plakophilin 3): S95 down
- ZMYND8 (zinc finger MYND-type containing 8): S682 down
- SPAG1 (sperm associated antigen 1): S423 down
- BRIP1 (BRCA1 interacting DNA helicase 1): S1237 down
- CHAF1A (chromatin assembly factor 1 subunit A): S772 down
- RABGAP1 (RAB GTPase activating protein 1): S42 down
- ZYX (zyxin): S259 down
- RANBP10 (RAN binding protein 10): S386 down
- ERC1 (ELKS/RAB6-interacting/CAST family member 1): S21 down
- HNRNPA2B1 (heterogeneous nuclear ribonucleoprotein A2/B1): S201 down
- HSF1 (heat shock transcription factor 1): S363 down
- RFC1 (replication factor C subunit 1): T506 down
- SAFB2 (scaffold attachment factor B2): S444 down
- ZFP36L1 (ZFP36 like 1 zinc finger CCCH-type): S54 down
- EEF2 (eukaryotic translation elongation factor 2): T57 down
- MGMT (O-6-methylguanine-DNA methyltransferase): S201 down
- RPS6 (ribosomal protein S6): S236 down
- CSNK2B (casein kinase 2 beta): S209 down

Proteins with sites that go both ways (2):
- LMNB1 (lamin B1): S23 up; S404 down; S391 down
- ZC3H18 (zinc finger CCCH-type containing 18): S487 down; S534 down; S868 up
